Gene set: CPC012 HA1E 6H-t542500-10.0
Species: Homo sapiens
Database: Enrichr library LINCS L1000 Chem Pert
Set type: genes differentially expressed after treatment with a drug or compound
Resource: https://clue.io/

Up-regulated or higher (142):
- NR2E3 (nuclear receptor subfamily 2 group E member 3)
- PPFIBP2 (PPFIB scaffold protein 2)
- DDX31 (DEAD-box helicase 31)
- KLF3-AS1 (KLF3 antisense RNA 1)
- LILRB3 (leukocyte immunoglobulin like receptor B3)
- DNMT1 (DNA methyltransferase 1)
- NR4A3 (nuclear receptor subfamily 4 group A member 3)
- OR10J1 (olfactory receptor family 10 subfamily J member 1)
- CPNE6 (copine 6)
- RPA1 (replication protein A1)
- ARSD (arylsulfatase D)
- SYT12 (synaptotagmin 12)
- YRDC (yrdC N6-threonylcarbamoyltransferase domain containing)
- DNAJC6 (DnaJ heat shock protein family (Hsp40) member C6)
- OAS1 (2'-5'-oligoadenylate synthetase 1)
- CD4 (CD4 molecule)
- CLEC7A (C-type lectin domain containing 7A)
- CACNA1I (calcium voltage-gated channel subunit alpha1 I)
- TAX1BP1 (Tax1 binding protein 1)
- KDM4A (lysine demethylase 4A)
- ZNF83 (zinc finger protein 83)
- WNT7A (Wnt family member 7A)
- CLEC1B (C-type lectin domain family 1 member B)
- TG (thyroglobulin)
- PTMA (prothymosin alpha)
- AP2S1 (adaptor related protein complex 2 subunit sigma 1)
- MLN (motilin)
- EI24 (EI24 autophagy associated transmembrane protein)
- KLHL9 (kelch like family member 9)
- CD80 (CD80 molecule)
- TLE4 (TLE family member 4, transcriptional corepressor)
- ATP6V0A2 (ATPase H+ transporting V0 subunit a2)
- ZNF329 (zinc finger protein 329)
- WSB1 (WD repeat and SOCS box containing 1)
- SEC63 (SEC63 protein translocation regulator)
- KIF18B (kinesin family member 18B)
- ABI2 (abl interactor 2)
- IFT81 (intraflagellar transport 81)
- TCTN1 (tectonic family member 1)
- FN1 (fibronectin 1)
- PTGDR (prostaglandin D2 receptor)
- ADRA1A (adrenoceptor alpha 1A)
- NEU2 (neuraminidase 2)
- IFT74 (intraflagellar transport 74)
- ITGB5 (integrin subunit beta 5)
- ZNF821 (zinc finger protein 821)
- GUF1 (GTP binding elongation factor GUF1)
- PRMT2 (protein arginine methyltransferase 2)
- HAB1
- ALDOA (aldolase, fructose-bisphosphate A)
- NUBP2 (NUBP iron-sulfur cluster assembly factor 2, cytosolic)
- QPCT (glutaminyl-peptide cyclotransferase)
- NPRL3 (NPR3 like, GATOR1 complex subunit)
- ST8SIA3 (ST8 alpha-N-acetyl-neuraminide alpha-2,8-sialyltransferase 3)
- AFF1 (ALF transcription elongation factor 1)
- ITGB3 (integrin subunit beta 3)
- RASA1 (RAS p21 protein activator 1)
- ATXN2L (ataxin 2 like)
- ITCH (itchy E3 ubiquitin protein ligase)
- PSMF1 (proteasome inhibitor subunit 1)
- PRKX (protein kinase cAMP-dependent X-linked catalytic subunit)
- PTPN6 (protein tyrosine phosphatase non-receptor type 6)
- PIP4K2A (phosphatidylinositol-5-phosphate 4-kinase type 2 alpha)
- KAZN (kazrin, periplakin interacting protein)
- NR4A2 (nuclear receptor subfamily 4 group A member 2)
- CHMP4A (charged multivesicular body protein 4A)
- HTR3A (5-hydroxytryptamine receptor 3A)
- KCNMA1 (potassium calcium-activated channel subfamily M alpha 1)
- IMPG1 (interphotoreceptor matrix proteoglycan 1)
- PRPF18 (pre-mRNA processing factor 18)
- ETF1 (eukaryotic translation termination factor 1)
- IGHM (immunoglobulin heavy constant mu)
- HUS1 (HUS1 checkpoint clamp component)
- ADH5 (alcohol dehydrogenase 5 (class III), chi polypeptide)
- MDN1 (midasin AAA ATPase 1)
- NPFFR1 (neuropeptide FF receptor 1)
- LHCGR (luteinizing hormone/choriogonadotropin receptor)
- HLA-DRA (major histocompatibility complex, class II, DR alpha)
- WSB2 (WD repeat and SOCS box containing 2)
- HUNK (hormonally up-regulated Neu-associated kinase)
- CDC14B (cell division cycle 14B)
- ALDH3A1 (aldehyde dehydrogenase 3 family member A1)
- KCND3 (potassium voltage-gated channel subfamily D member 3)
- ITM2B (integral membrane protein 2B)
- TFPI (tissue factor pathway inhibitor)
- UBE2C (ubiquitin conjugating enzyme E2 C)
- NRP1 (neuropilin 1)
- TDRD3 (tudor domain containing 3)
- ZNF862 (zinc finger protein 862)
- P2RY2 (purinergic receptor P2Y2)
- APOE (apolipoprotein E)
- NR0B2 (nuclear receptor subfamily 0 group B member 2)
- AURKA (aurora kinase A)
- ATP8B2 (ATPase phospholipid transporting 8B2)
- OAT (ornithine aminotransferase)
- ENPP1 (ectonucleotide pyrophosphatase/phosphodiesterase 1)
- ASCL1 (achaete-scute family bHLH transcription factor 1)
- AOX1 (aldehyde oxidase 1)
- TCF12 (transcription factor 12)
- HDAC6 (histone deacetylase 6)
- KIAA0509
- PVR (PVR cell adhesion molecule)
- RREB1 (ras responsive element binding protein 1)
- GINS2 (GINS complex subunit 2)
- TAPBPL (TAP binding protein like)
- NPEPL1 (aminopeptidase like 1)
- FASTKD5 (FASTK mitochondrial RNA regulator 5)
- SOS2 (SOS Ras/Rho guanine nucleotide exchange factor 2)
- PRR14 (proline rich 14)
- PTPRC (protein tyrosine phosphatase receptor type C)
- NRF1 (nuclear respiratory factor 1)
- EIF5A (eukaryotic translation initiation factor 5A)
- CD44 (CD44 molecule (IN blood group))
- TOR1AIP1 (torsin 1A interacting protein 1)
- KIF22 (kinesin family member 22)
- TMEM97 (transmembrane protein 97)
- TM4SF1 (transmembrane 4 L six family member 1)
- ZSCAN18 (zinc finger and SCAN domain containing 18)
- NRXN2 (neurexin 2)
- NR3C1 (nuclear receptor subfamily 3 group C member 1)
- CA4 (carbonic anhydrase 4)
- KBTBD11 (kelch repeat and BTB domain containing 11)
- TBC1D1 (TBC1 domain family member 1)
- ZSCAN2 (zinc finger and SCAN domain containing 2)
- PVALB (parvalbumin)
- IL16 (interleukin 16)
- REEP4 (receptor accessory protein 4)
- ANAPC5 (anaphase promoting complex subunit 5)
- RAB3GAP1 (RAB3 GTPase activating protein catalytic subunit 1)
- CXCL2 (C-X-C motif chemokine ligand 2)
- NR0B1 (nuclear receptor subfamily 0 group B member 1)
- CLIP1 (CAP-Gly domain containing linker protein 1)
- UCP3 (uncoupling protein 3)
- CCNA2 (cyclin A2)
- ITPK1 (inositol-tetrakisphosphate 1-kinase)
- AHCYL2 (adenosylhomocysteinase like 2)
- MARS1 (methionyl-tRNA synthetase 1)
- ANK1 (ankyrin 1)
- MAB21L1 (mab-21 like 1)
- CDC14A (cell division cycle 14A)
- LCN2 (lipocalin 2)
- CASP1 (caspase 1)

Down-regulated or lower (127):
- ABCC6 (ATP binding cassette subfamily C member 6)
- ADCY2 (adenylate cyclase 2)
- ADCY3 (adenylate cyclase 3)
- ADIPOR2 (adiponectin receptor 2)
- ADM (adrenomedullin)
- AGBL5 (AGBL carboxypeptidase 5)
- AHSP (alpha hemoglobin stabilizing protein)
- AKIRIN2-AS1
- AKR1A1 (aldo-keto reductase family 1 member A1)
- AMBN (ameloblastin)
- AMELX (amelogenin X-linked)
- ANG (angiogenin)
- ANKRD10 (ankyrin repeat domain 10)
- APEH (acylaminoacyl-peptide hydrolase)
- APLP2 (amyloid beta precursor like protein 2)
- ARHGAP25 (Rho GTPase activating protein 25)
- ARHGAP35 (Rho GTPase activating protein 35)
- ARL3 (ARF like GTPase 3)
- ASB1 (ankyrin repeat and SOCS box containing 1)
- ASF1A (anti-silencing function 1A histone chaperone)
- ASIC2 (acid sensing ion channel subunit 2)
- ATF7IP (activating transcription factor 7 interacting protein)
- ATOX1 (antioxidant 1 copper chaperone)
- ATP2C1 (ATPase secretory pathway Ca2+ transporting 1)
- ATP5MJ (ATP synthase membrane subunit j)
- ATRAID (all-trans retinoic acid induced differentiation factor)
- BABAM2 (BRISC and BRCA1 A complex member 2)
- BAX (BCL2 associated X, apoptosis regulator)
- BBS4 (Bardet-Biedl syndrome 4)
- BHMT (betaine--homocysteine S-methyltransferase)
- BOP1 (BOP1 ribosomal biogenesis factor)
- BTBD18 (BTB domain containing 18)
- CA14 (carbonic anhydrase 14)
- CALCB (calcitonin related polypeptide beta)
- CALM1 (calmodulin 1)
- CALU (calumenin)
- CAPNS1 (calpain small subunit 1)
- CAPRIN1 (cell cycle associated protein 1)
- CCL19 (C-C motif chemokine ligand 19)
- CCNH (cyclin H)
- CD28 (CD28 molecule)
- CDH4 (cadherin 4)
- CENPC (centromere protein C)
- CEP85 (centrosomal protein 85)
- CFLAR (CASP8 and FADD like apoptosis regulator)
- CHD4 (chromodomain helicase DNA binding protein 4)
- CHD7 (chromodomain helicase DNA binding protein 7)
- CHRNA9 (cholinergic receptor nicotinic alpha 9 subunit)
- CLXN (calaxin)
- COMP (cartilage oligomeric matrix protein)
- COMT (catechol-O-methyltransferase)
- COPS8 (COP9 signalosome subunit 8)
- COQ8A (coenzyme Q8A)
- CPEB3 (cytoplasmic polyadenylation element binding protein 3)
- CPS1 (carbamoyl-phosphate synthase 1)
- CPSF1 (cleavage and polyadenylation specific factor 1)
- CRB1 (crumbs cell polarity complex component 1)
- CRHR1 (corticotropin releasing hormone receptor 1)
- CRLF2 (cytokine receptor like factor 2)
- CRNN (cornulin)
- CROCC (ciliary rootlet coiled-coil, rootletin)
- CRYZ (crystallin zeta)
- CTR9 (CTR9 component of Paf1/RNA polymerase II complex)
- CTSG (cathepsin G)
- CYTL1 (cytokine like 1)
- DDX41 (DEAD-box helicase 41)
- DGKZ (diacylglycerol kinase zeta)
- DNASE1L1 (deoxyribonuclease 1 like 1)
- DNM1 (dynamin 1)
- DOP1A (DOP1 leucine zipper like protein A)
- DPH2 (diphthamide biosynthesis 2)
- DRD5 (dopamine receptor D5)
- EBAG9 (estrogen receptor binding site associated antigen 9)
- EDA (ectodysplasin A)
- EDNRB (endothelin receptor type B)
- EGR4 (early growth response 4)
- EIF1 (eukaryotic translation initiation factor 1)
- EML3 (EMAP like 3)
- EML4 (EMAP like 4)
- EPHB1 (EPH receptor B1)
- EYA2 (EYA transcriptional coactivator and phosphatase 2)
- FAM107A (family with sequence similarity 107 member A)
- FBXO5 (F-box protein 5)
- FDFT1 (farnesyl-diphosphate farnesyltransferase 1)
- FEZ2 (fasciculation and elongation protein zeta 2)
- FFAR2 (free fatty acid receptor 2)
- FOXF1 (forkhead box F1)
- FPGS (folylpolyglutamate synthase)
- GAP43 (growth associated protein 43)
- GAS2 (growth arrest specific 2)
- GET1 (guided entry of tail-anchored proteins factor 1)
- GIPR (gastric inhibitory polypeptide receptor)
- GTPBP4 (GTP binding protein 4)
- GYG2 (glycogenin 2)
- HDGFL3 (HDGF like 3)
- HOXA2 (homeobox A2)
- HROB (homologous recombination factor with OB-fold)
- ILK (integrin linked kinase)
- ITGB5 (integrin subunit beta 5)
- JADE2 (jade family PHD finger 2)
- KAT6A (lysine acetyltransferase 6A)
- LAGE3 (L antigen family member 3)
- MUC1 (mucin 1, cell surface associated)
- MYO10 (myosin X)
- NPC1 (NPC intracellular cholesterol transporter 1)
- NUP62 (nucleoporin 62)
- NUP93 (nucleoporin 93)
- PHKG2 (phosphorylase kinase catalytic subunit gamma 2)
- PPARG (peroxisome proliferator activated receptor gamma)
- PPP1R17 (protein phosphatase 1 regulatory subunit 17)
- PRKAR1B (protein kinase cAMP-dependent type I regulatory subunit beta)
- PSMD4 (proteasome 26S subunit ubiquitin receptor, non-ATPase 4)
- PTK2B (protein tyrosine kinase 2 beta)
- QTMAN (queuosine-tRNA mannosyltransferase)
- R3HDM4 (R3H domain containing 4)
- RAC2 (Rac family small GTPase 2)
- REX1BD (required for excision 1-B domain containing)
- RITA1 (RBPJ interacting and tubulin associated 1)
- RPN1 (ribophorin I)
- SKIC2 (SKI2 subunit of superkiller complex)
- SPR (sepiapterin reductase)
- SRSF11 (serine and arginine rich splicing factor 11)
- SZRD1 (SUZ RNA binding domain containing 1)
- TBC1D9B (TBC1 domain family member 9B)
- TOP2A (DNA topoisomerase II alpha)
- TSEN2 (tRNA splicing endonuclease subunit 2)
- VPS28 (VPS28 subunit of ESCRT-I)
